NCOA2 KO MOUSE GSE41558 CREEDSID GENE 3047 DOWN
Mus musculus (genes given as human orthologs), ChEA3 benchmark signatures

Content: genes that go down after a single transcription factor is knocked out, knocked down or overexpressed (GEO study)

Genes (305):
ACKR3, ACTA1, ACTB, ACTN2, ADPRHL1, AFAP1L1, AKR1A1, ALB, ANGPT1, ANKRD1, ANKRD23, ANTXR2, ANXA5, APLNR, APOE, APP, AQP1, ARPC3, ART1, ART3, ATP5F1E, ATP5IF1, ATP5MK, BAG3, BGN,
BRI3, C1QC, CALR, CANX, CAPNS1, CASQ1, CAV1, CAV2, CAVIN2, CCDC80, CCT2, CD34, CD81, CDC42EP3, CISH, CLEC2D, CLU, CNIH1, COL1A2, COL3A1, COL4A1, COL4A2, COL5A2, COL6A1, COL6A2,
COL6A3, COMT, COX7A2L, CPE, CRIP1, CSF1R, CST3, CTNNB1, DAD1, DAZAP2, DCN, DENND5A, DHRS7C, DKK3, DNAJB9, DPT, DPYSL2, DSP, DUSP1, EDF1, EEF1A1, EEF1B2, EID1, EIF3E, EIF3F,
EIF3K, EIF4A2, ELOVL5, ENPEP, ERO1A, ETS1, FABP1, FABP4, FABP5, FAM174B, FAU, FGF12, FKBP3, FKBP9, FNDC3B, FSTL1, FUCA2, GABARAP, GAS1, GASK1B, GJA1, GNAI2, GNG11, GPX3, GRN,
GSN, GSTP1, H3-3A, HACD1, HEXA, HIGD2A, HINT1, HMGN1, HRC, HSP90AB1, HSP90B1, HSPA5, HSPB6, HTRA1, ID1, ID3, IFITM2, IFITM3, IGFBP5, IGFBP7, IL5, ITM2A, ITM2B, ITM2C, KDELR2,
LAMP2, LAPTM4B, LDHA, LHFPL6, LPIN1, LRRC2, LUM, MANF, MAP1LC3A, MAP7D1, MARCKS, MFAP4, MFAP5, MFGE8, MGLL, MGP, MIEN1, MLF1, MMP2, MORF4L2, MRPS6, MYBPHL, MYL12A, MYL12B, MYL4,
MYL6, MYL7, MYL9, MYLK3, MYOM2, MYOZ2, NAA38, NACA, NDFIP1, NDUFA11, NDUFA2, NEDD4, NID1, NME2, NPM1, NPPA, NPTN, NREP, NRTN, NUDT4, NUDT8, OBSCN, P4HB, PABPC1, PABPC4,
PAIP2, PAM, PARM1, PDIA3, PDK4, PKIG, PLPP3, POSTN, PPIA, PPIB, PPIC, PPP1R14C, PRDX2, PSMA7, PTMA, PXDN, PYGB, RABAC1, RACK1, RBP7, RFLNB, RGS5, RHOQ, RNASE4, RPL10,
RPL10A, RPL11, RPL13, RPL13A, RPL14, RPL15, RPL17, RPL18, RPL18A, RPL21, RPL22L1, RPL23, RPL23A, RPL26, RPL27, RPL27A, RPL28, RPL3, RPL32, RPL34, RPL35, RPL35A, RPL36, RPL36A, RPL36AL,
RPL37A, RPL38, RPL4, RPL41, RPL5, RPL6, RPL7, RPL7A, RPL8, RPL9, RPLP0, RPLP1, RPS10, RPS11, RPS12, RPS14, RPS15A, RPS17, RPS19, RPS2, RPS20, RPS21, RPS23, RPS24, RPS26,
RPS27A, RPS27L, RPS28, RPS29, RPS4X, RPS5, RPS7, RPS8, RRAD, S100A11, SCP2, SELENOP, SERF2, SERINC3, SERPING1, SERPINH1, SFR1, SHISA5, SLC47A1, SLN, SMIM14, SMPX, SNRPE, SOX18, SPARC,
SPARCL1, SPCS1, SPRYD7, SRSF5, SSPN, STARD10, STT3B, TCEAL9, TIMP2, TM4SF1, TMA7, TMCO1, TMEM147, TMEM163, TMEM176B, TMEM182, TMEM256, TMEM86A, TMSB10, TMSB4X, TPM4, TPPP3, TRIM63, TSPAN13, TTR,
TUBA1A, TUBA1B, TWF2, VIM, YWHAB
